BRD-K99252563_QL-XII-47_BT20_24_h_0.04_um
Homo sapiens, Harmonizome dataset LINCS L1000 CMAP Signatures of Differentially Expressed Genes for Small Molecules

Set type: small molecule perturbation
Association: gene-small molecule associations by differential expression of gene following small molecule perturbation
Measurement: gene expression by L1000 assay

Increased expression (57):
- 1060P11.3
- ANKRD10 (ankyrin repeat domain 10)
- AQP3 (aquaporin 3 (Gill blood group))
- ASNS (asparagine synthetase (glutamine-hydrolyzing))
- AZGP1 (alpha-2-glycoprotein 1, zinc-binding)
- CALML5 (calmodulin like 5)
- CDK5R1 (cyclin dependent kinase 5 regulatory subunit 1)
- CHI3L2 (chitinase 3 like 2)
- CHST2 (carbohydrate sulfotransferase 2)
- CKAP4 (cytoskeleton associated protein 4)
- COG5 (component of oligomeric golgi complex 5)
- COL15A1 (collagen type XV alpha 1 chain)
- COL3A1 (collagen type III alpha 1 chain)
- CRYAB (crystallin alpha B)
- CXCL13 (C-X-C motif chemokine ligand 13)
- DCLK1 (doublecortin like kinase 1)
- DHRS7 (dehydrogenase/reductase 7)
- DKK1 (dickkopf Wnt signaling pathway inhibitor 1)
- DLK1 (delta like non-canonical Notch ligand 1)
- DRAP1 (DR1 associated protein 1)
- DST (dystonin)
- DUSP14 (dual specificity phosphatase 14)
- EGFR (epidermal growth factor receptor)
- EMP1 (epithelial membrane protein 1)
- EMP3 (epithelial membrane protein 3 (MAM blood group))
- ENO2 (enolase 2)
- FOLR1 (folate receptor alpha)
- FOSL1 (FOS like 1, AP-1 transcription factor subunit)
- H1-0 (H1.0 linker histone)
- HOPX (HOP homeobox)
- HPGD (15-hydroxyprostaglandin dehydrogenase)
- IER3 (immediate early response 3)
- IGFBP4 (insulin like growth factor binding protein 4)
- KLF4 (KLF transcription factor 4)
- KRT1 (keratin 1)
- KRT16 (keratin 16)
- KRT6A (keratin 6A)
- KRT6B (keratin 6B)
- KRT81 (keratin 81)
- LIF (LIF interleukin 6 family cytokine)
- LMO4 (LIM domain only 4)
- MAFF (MAF bZIP transcription factor F)
- MARCKS (myristoylated alanine rich protein kinase C substrate)
- ME1 (malic enzyme 1)
- NAMPT (nicotinamide phosphoribosyltransferase)
- NAV3 (neuron navigator 3)
- PLAUR (plasminogen activator, urokinase receptor)
- PTCH1 (patched 1)
- RELB (RELB proto-oncogene, NF-kB subunit)
- RRS1 (regulator of ribosome synthesis 1)
- SFRP1 (secreted frizzled related protein 1)
- SOX9 (SRY-box transcription factor 9)
- SPRY2 (sprouty RTK signaling antagonist 2)
- STMN2 (stathmin 2)
- TRDV3 (T cell receptor delta variable 3)
- TSPAN7 (tetraspanin 7)
- VEGFA (vascular endothelial growth factor A)

Decreased expression (38):
BTN3A3, C6orf62, CCNG2, CFB, CFD, CFI, CLDN3, CRABP2, CRYBG1, CYP4B1, DDIT4, DHRS2, FN1, H2BC8, IDH1, INSIG1, ISYNA1, KRT19, MDK, MYL9, NEDD9, PDIA3, PPP1R3C, PRKAR2B, PSCA,
PSMB8, PSMB9, PXDN, RNF128, SEL1L3, SH3BGRL, SPR, TBC1D9, THBS2, TMEM47, TRIM22, WFS1, YME1L1
